CPC006 HT29 6H-tl hras26 brd-k01877528-10.0
Homo sapiens, Enrichr library LINCS L1000 Chem Pert

Set type: genes differentially expressed after treatment with a drug or compound
Resource: https://clue.io/

Up-regulated or higher (16):
- ADH5 (alcohol dehydrogenase 5 (class III), chi polypeptide)
- AP1M2 (adaptor related protein complex 1 subunit mu 2)
- APOE (apolipoprotein E)
- ARID1A (AT-rich interaction domain 1A)
- CD44 (CD44 molecule (IN blood group))
- EDA (ectodysplasin A)
- ESR1 (estrogen receptor 1)
- FRMPD1 (FERM and PDZ domain containing 1)
- HLF (HLF transcription factor, PAR bZIP family member)
- HLTF (helicase like transcription factor)
- HOMER2 (homer scaffold protein 2)
- LAP3 (leucine aminopeptidase 3)
- NOTCH1 (notch receptor 1)
- POU5F1P4 (POU class 5 homeobox 1 pseudogene 4)
- PTK2B (protein tyrosine kinase 2 beta)
- XK (X-linked Kx blood group antigen, Kell and VPS13A binding protein)

Down-regulated or lower (7):
CLOCK, NR0B2, CLEC1B, ALDH9A1, APOF, EHD1, ALDOA
